Screen: Increased/decreased resistance to drug in K-562, Oligomycin 10.0 nM
Species: Homo sapiens
Database: BioGRID ORCS
Description: CRISPR screens were carried out using different small molecule mitochondrial inhibitors to study genetic pathways that aggravate or suppress mitochondrial dysfunction.
Cells: K-562 (Chronic Myeloid Leukemia Cell Line)
Setup: Drug Exposure, 15 Days, Oligomycin 10.0 nM
Phenotype: cell proliferation
Library: Brunello (human) (CRISPRn, knockout, Cas9)
Format: Pool, positive and negative selection
Genes scored: 11102
Analysis: Delta Z scores
Hit criterion: Score.1 (Z-score) < -2.4 OR Score.1 (Z-score) > 4.8
Study: To TL (2019), PMID 31730859

Hits (112):
- NDUFB4 (NADH:ubiquinone oxidoreductase subunit B4): Z-score 11.2
- ATP5F1A (ATP synthase F1 subunit alpha): Z-score 10.4
- NDUFA1 (NADH:ubiquinone oxidoreductase subunit A1): Z-score 9.49
- H3C14 (H3 clustered histone 14): Z-score 8.84
- NDUFV1 (NADH:ubiquinone oxidoreductase core subunit V1): Z-score 8.66
- NDUFB7 (NADH:ubiquinone oxidoreductase subunit B7): Z-score 8.62
- MARS2 (methionyl-tRNA synthetase 2, mitochondrial): Z-score 8.58
- MRPL17 (mitochondrial ribosomal protein L17): Z-score 8.46
- PDE12 (phosphodiesterase 12): Z-score 8.18
- NDUFS1 (NADH:ubiquinone oxidoreductase core subunit S1): Z-score 7.91
- MRPS34 (mitochondrial ribosomal protein S34): Z-score 7.75
- PET117 (PET117 cytochrome c oxidase chaperone): Z-score 7.75
- TIMMDC1 (translocase of inner mitochondrial membrane domain containing 1): Z-score 7.57
- MCAT (malonyl-CoA-acyl carrier protein transacylase): Z-score 7.56
- NDUFA6 (NADH:ubiquinone oxidoreductase subunit A6): Z-score 7.55
- ELOB (elongin B): Z-score 7.45
- YARS2 (tyrosyl-tRNA synthetase 2): Z-score 7.43
- MRPL41 (mitochondrial ribosomal protein L41): Z-score 7.41
- NDUFC1 (NADH:ubiquinone oxidoreductase subunit C1): Z-score 7.31
- ATP5F1D (ATP synthase F1 subunit delta): Z-score 7.3
- NDUFB10 (NADH:ubiquinone oxidoreductase subunit B10): Z-score 7.27
- NDUFA2 (NADH:ubiquinone oxidoreductase subunit A2): Z-score 7.21
- GRSF1 (G-rich RNA sequence binding factor 1): Z-score 7.18
- NDUFB9 (NADH:ubiquinone oxidoreductase subunit B9): Z-score 7.16
- NDUFS2 (NADH:ubiquinone oxidoreductase core subunit S2): Z-score 7.14
- NDUFB8 (NADH:ubiquinone oxidoreductase subunit B8): Z-score 7.1
- RPUSD4 (RNA pseudouridine synthase D4): Z-score 6.89
- NDUFA9 (NADH:ubiquinone oxidoreductase subunit A9): Z-score 6.85
- NDUFS5 (NADH:ubiquinone oxidoreductase subunit S5): Z-score 6.82
- COA6 (cytochrome c oxidase assembly factor 6): Z-score 6.77
- NDUFA11 (NADH:ubiquinone oxidoreductase subunit A11): Z-score 6.74
- NDUFB11 (NADH:ubiquinone oxidoreductase subunit B11): Z-score 6.7
- NUBPL (NUBP iron-sulfur cluster assembly factor, mitochondrial): Z-score 6.69
- MRPS2 (mitochondrial ribosomal protein S2): Z-score 6.64
- NDUFA10 (NADH:ubiquinone oxidoreductase subunit A10): Z-score 6.56
- METTL17 (methyltransferase like 17): Z-score 6.42
- MPV17L2 (MPV17 mitochondrial inner membrane protein like 2): Z-score 6.41
- VHL (von Hippel-Lindau tumor suppressor): Z-score 6.38
- MRPL12 (mitochondrial ribosomal protein L12): Z-score 6.38
- NOA1 (nitric oxide associated 1): Z-score 6.33
- NR2F2 (nuclear receptor subfamily 2 group F member 2): Z-score 6.31
- HSD17B10 (hydroxysteroid 17-beta dehydrogenase 10): Z-score 6.28
- COX11 (cytochrome c oxidase copper chaperone COX11): Z-score 6.28
- DDX28 (DEAD-box helicase 28): Z-score 6.25
- COX17 (cytochrome c oxidase copper chaperone COX17): Z-score 6.24
- NDUFB6 (NADH:ubiquinone oxidoreductase subunit B6): Z-score 6.14
- NDUFB3 (NADH:ubiquinone oxidoreductase subunit B3): Z-score 6.11
- QRSL1 (glutaminyl-tRNA amidotransferase subunit QRSL1): Z-score 6.05
- RTN4IP1 (reticulon 4 interacting protein 1): Z-score 6.02
- MRPL18 (mitochondrial ribosomal protein L18): Z-score 6
- NDUFB5 (NADH:ubiquinone oxidoreductase subunit B5): Z-score 5.94
- NDUFAF3 (NADH:ubiquinone oxidoreductase complex assembly factor 3): Z-score 5.9
- CFAP20 (cilia and flagella associated protein 20): Z-score 5.84
- MRPL57 (mitochondrial ribosomal protein L57): Z-score 5.8
- MRPL52 (mitochondrial ribosomal protein L52): Z-score 5.78
- RBFA (ribosome binding factor A): Z-score 5.77
- MRPS12 (mitochondrial ribosomal protein S12): Z-score 5.75
- NAIF1 (nuclear apoptosis inducing factor 1): Z-score 5.66
- HEMK2 (HemK methyltransferase 2, ETF1 glutamine and histone H4 lysine): Z-score 5.65
- NDUFS8 (NADH:ubiquinone oxidoreductase core subunit S8): Z-score 5.62
- HYPK (huntingtin interacting protein K): Z-score 5.6
- ATP5F1E (ATP synthase F1 subunit epsilon): Z-score 5.59
- TUFM (Tu translation elongation factor, mitochondrial): Z-score 5.57
- SFXN1 (sideroflexin 1): Z-score 5.53
- KLF16 (KLF transcription factor 16): Z-score 5.48
- RIC1 (RIC1 partner of RAB6A GEF complex): Z-score 5.45
- H3C15 (H3 clustered histone 15): Z-score 5.43
- HSD17B12 (hydroxysteroid 17-beta dehydrogenase 12): Z-score 5.42
- GATB (glutamyl-tRNA amidotransferase subunit B): Z-score 5.42
- REXO2 (RNA exonuclease 2): Z-score 5.41
- GTPBP8 (GTP binding protein 8): Z-score 5.41
- PTCD3 (pentatricopeptide repeat domain 3): Z-score 5.4
- MRPS23 (mitochondrial ribosomal protein S23): Z-score 5.31
- SCO1 (synthesis of cytochrome C oxidase 1): Z-score 5.29
- NDUFAF8 (NADH:ubiquinone oxidoreductase complex assembly factor 8): Z-score 5.27
- STARD7 (StAR related lipid transfer domain containing 7): Z-score 5.23
- NDUFAF1 (NADH:ubiquinone oxidoreductase complex assembly factor 1): Z-score 5.23
- MTERF4 (mitochondrial transcription termination factor 4): Z-score 5.22
- MRPS25 (mitochondrial ribosomal protein S25): Z-score 5.2
- PYURF (PIGY upstream open reading frame): Z-score 5.2
- ATP5F1B (ATP synthase F1 subunit beta): Z-score 5.2
- NDUFC2 (NADH:ubiquinone oxidoreductase subunit C2): Z-score 5.18
- SARS2 (seryl-tRNA synthetase 2, mitochondrial): Z-score 5.15
- NDUFB2 (NADH:ubiquinone oxidoreductase subunit B2): Z-score 5.13
- LIPT2 (lipoyl(octanoyl) transferase 2): Z-score 5.12
- CYC1 (cytochrome c1): Z-score 5.09
- MTG1 (mitochondrial ribosome associated GTPase 1): Z-score 5.07
- MRPS16 (mitochondrial ribosomal protein S16): Z-score 5.07
- TRMT5 (tRNA methyltransferase 5): Z-score 5.05
- RPL28 (ribosomal protein L28): Z-score 5
- MRPL3 (mitochondrial ribosomal protein L3): Z-score 4.98
- NOB1 (NIN1 (RPN12) binding protein 1 homolog): Z-score 4.98
- GFM1 (G elongation factor mitochondrial 1): Z-score 4.95
- MRPS26 (mitochondrial ribosomal protein S26): Z-score 4.95
- MRPL38 (mitochondrial ribosomal protein L38): Z-score 4.92
- EARS2 (glutamyl-tRNA synthetase 2, mitochondrial): Z-score 4.92
- IDH3A (isocitrate dehydrogenase (NAD(+)) 3 catalytic subunit alpha): Z-score 4.92
- MRPL4 (mitochondrial ribosomal protein L4): Z-score 4.92
- MRPS10 (mitochondrial ribosomal protein S10): Z-score 4.91
- ELAC2 (elaC ribonuclease Z 2): Z-score 4.89
- MRPL44 (mitochondrial ribosomal protein L44): Z-score 4.88
- TFB2M (transcription factor B2, mitochondrial): Z-score 4.86
- RCC1L (RCC1 like): Z-score 4.86
- LARP1 (La ribonucleoprotein 1, translational regulator): Z-score 4.8
- UCK2 (uridine-cytidine kinase 2): Z-score -2.41
- USF2 (upstream transcription factor 2, c-fos interacting): Z-score -2.78
- ARID2 (AT-rich interaction domain 2): Z-score -2.78
- MMADHC (metabolism of cobalamin associated D): Z-score -2.85
- GPX4 (glutathione peroxidase 4): Z-score -3.63
- PFKP (phosphofructokinase, platelet): Z-score -4.07
- NME6 (NME/NM23 nucleoside diphosphate kinase 6): Z-score -4.33
- POLDIP2 (DNA polymerase delta interacting protein 2): Z-score -4.36
